Gene list: CPC014 VCAP 24H-bl-095-10.0
Species: Homo sapiens
Database: Enrichr library LINCS L1000 Chem Pert
Set type: genes differentially expressed after treatment with a drug or compound
Resource: https://clue.io/

Up-regulated or higher (80):
AFF3, BABAM2, CIB2, AAK1, CCNA2, CAPZB, DNAJC12, ZNF451, CLCNKB, TOPBP1, ARHGAP28, NOTCH1, DPYSL4, EZH1, CA12, GFAP, DCTN5, CASP6, ADD3, CCDC144A, CLCN7, DCUN1D4, DNMT3L, CYP2R1, C6orf47,
ARFGAP2, AMDHD2, P2RY13, FN1, MBNL1, CALM1, ABCA5, GATA4, CD84, EPN2, ADH5, MOG, GPATCH2L, CHEK2, NUP210, BAIAP2, ADCY1, IDH2, HPRT1, C5, ATF7IP, CACYBP, ARID5B, ADO, ACTL8,
CHEK1, PLS1, DYNLT1, CCR1, DTX3, CDC45, APBB2, FCAR, EN2, EDEM3, PRKAG2, ADAMTS8, MNAT1, ANP32A, TRAPPC6A, C4BPB, APOE, BCAT1, KLHDC2, DOCK6, DAG1, GNAT1, AGRN, BTG3, DPM2,
PTPRB, PROS1, ACKR4, EDN2, REX1BD

Down-regulated or lower (123):
- PLEKHH3 (pleckstrin homology, MyTH4 and FERM domain containing H3)
- CLK4 (CDC like kinase 4)
- GFI1B (growth factor independent 1B transcriptional repressor)
- AEBP1 (AE binding protein 1)
- ATP5MJ (ATP synthase membrane subunit j)
- REEP4 (receptor accessory protein 4)
- COA1 (cytochrome c oxidase assembly factor 1)
- EFHC1 (EF-hand domain containing 1)
- PSMG1 (proteasome assembly chaperone 1)
- HNRNPC (heterogeneous nuclear ribonucleoprotein C)
- TIMM17B (translocase of inner mitochondrial membrane 17B)
- DEGS1 (delta 4-desaturase, sphingolipid 1)
- SPTAN1 (spectrin alpha, non-erythrocytic 1)
- H2BC5 (H2B clustered histone 5)
- HPGDS (hematopoietic prostaglandin D synthase)
- RPL39L (ribosomal protein L39 like)
- FOLH1 (folate hydrolase 1)
- PTPRA (protein tyrosine phosphatase receptor type A)
- TPD52L2 (TPD52 like 2)
- APPBP2 (amyloid beta precursor protein binding protein 2)
- PIP4K2B (phosphatidylinositol-5-phosphate 4-kinase type 2 beta)
- H2AC6 (H2A clustered histone 6)
- ANKRD27 (ankyrin repeat domain 27)
- TGFBR2 (transforming growth factor beta receptor 2)
- GRK3 (G protein-coupled receptor kinase 3)
- KIFBP (kinesin family binding protein)
- GABBR2 (gamma-aminobutyric acid type B receptor subunit 2)
- IKBKE (inhibitor of nuclear factor kappa B kinase subunit epsilon)
- COPZ1 (coat protein complex I subunit zeta 1)
- CAPZB (capping actin protein of muscle Z-line subunit beta)
- H2AC4 (H2A clustered histone 4)
- GUCY1A2 (guanylate cyclase 1 soluble subunit alpha 2)
- GM2A (ganglioside GM2 activator)
- PKLR (pyruvate kinase L/R)
- AKT1 (AKT serine/threonine kinase 1)
- B4GALT1 (beta-1,4-galactosyltransferase 1)
- CRK (CRK proto-oncogene, adaptor protein)
- PRAMEF11 (PRAME family member 11)
- ANO10 (anoctamin 10)
- HTR3A (5-hydroxytryptamine receptor 3A)
- CES1 (carboxylesterase 1)
- SOX11 (SRY-box transcription factor 11)
- HAUS6 (HAUS augmin like complex subunit 6)
- GABRR2 (gamma-aminobutyric acid type A receptor subunit rho2)
- ANKRD34C (ankyrin repeat domain 34C)
- ADGRE3 (adhesion G protein-coupled receptor E3)
- LSR (lipolysis stimulated lipoprotein receptor)
- ADAM5 (ADAM metallopeptidase domain 5 (pseudogene))
- PTPN21 (protein tyrosine phosphatase non-receptor type 21)
- ARMC9 (armadillo repeat containing 9)
- BEX4 (brain expressed X-linked 4)
- IL1B (interleukin 1 beta)
- TEAD3 (TEA domain transcription factor 3)
- DCAKD (dephospho-CoA kinase domain containing)
- GART (phosphoribosylglycinamide formyltransferase, phosphoribosylglycinamide synthetase, phosphoribosylaminoimidazole synthetase)
- LAGE3 (L antigen family member 3)
- SMNDC1 (survival motor neuron domain containing 1)
- ANK2 (ankyrin 2)
- ADGRA2 (adhesion G protein-coupled receptor A2)
- RPA1 (replication protein A1)
- ANKHD1 (ankyrin repeat and KH domain containing 1)
- ASS1 (argininosuccinate synthase 1)
- BCL6 (BCL6 transcription repressor)
- RREB1 (ras responsive element binding protein 1)
- C2CD2 (C2 calcium dependent domain containing 2)
- CTTN (cortactin)
- SHB (SH2 domain containing adaptor protein B)
- REEP5 (receptor accessory protein 5)
- NALF2 (NALCN channel auxiliary factor 2)
- ARMC8 (armadillo repeat containing 8)
- ACTR5 (actin related protein 5)
- KCNK7 (potassium two pore domain channel subfamily K member 7)
- AMD1 (adenosylmethionine decarboxylase 1)
- NPEPL1 (aminopeptidase like 1)
- TAF6 (TATA-box binding protein associated factor 6)
- OXCT1 (3-oxoacid CoA-transferase 1)
- EED (embryonic ectoderm development)
- GABRG2 (gamma-aminobutyric acid type A receptor subunit gamma2)
- CD47 (CD47 molecule)
- CNOT4 (CCR4-NOT transcription complex subunit 4)
- WSB2 (WD repeat and SOCS box containing 2)
- DUSP3 (dual specificity phosphatase 3)
- GK (glycerol kinase)
- ARSD (arylsulfatase D)
- KRT4 (keratin 4)
- MYL9 (myosin light chain 9)
- CHRNA4 (cholinergic receptor nicotinic alpha 4 subunit)
- CES3 (carboxylesterase 3)
- CDKN2D (cyclin dependent kinase inhibitor 2D)
- C7 (complement C7)
- CLN5 (CLN5 lysosomal BMP synthase)
- NR4A2 (nuclear receptor subfamily 4 group A member 2)
- AMH (anti-Mullerian hormone)
- TSLIG2 (tRNA splicing ligase complex subunit 2)
- PRDM4 (PR/SET domain 4)
- PRX (periaxin)
- ANAPC5 (anaphase promoting complex subunit 5)
- GNA11 (G protein subunit alpha 11)
- WNT7A (Wnt family member 7A)
- ARF1 (ARF GTPase 1)
- PRDM2 (PR/SET domain 2)
- BCKDHB (branched chain keto acid dehydrogenase E1 subunit beta)
- PTMA (prothymosin alpha)
- CDC42EP3 (CDC42 effector protein 3)
- BTF3P11 (basic transcription factor 3 pseudogene 11)
- XK (X-linked Kx blood group antigen, Kell and VPS13A binding protein)
- HGF (hepatocyte growth factor)
- CDC14A (cell division cycle 14A)
- ACTB (actin beta)
- PLXNB2 (plexin B2)
- BTN3A1 (butyrophilin subfamily 3 member A1)
- CCNC (cyclin C)
- BICD2 (BICD cargo adaptor 2)
- ARL1 (ARF like GTPase 1)
- CHIC2 (cysteine rich hydrophobic domain 2)
- TRAPPC13 (trafficking protein particle complex subunit 13)
- ZC2HC1C (zinc finger C2HC-type containing 1C)
- CDKL5 (cyclin dependent kinase like 5)
- CDC16 (cell division cycle 16)
- PSME2 (proteasome activator subunit 2)
- FLI1 (Fli-1 proto-oncogene, ETS transcription factor)
- HLA-DRA (major histocompatibility complex, class II, DR alpha)
- AK2 (adenylate kinase 2)
